Set: GSE185953_1_v_3_tlr3_human
Species: Homo sapiens
Database: Harmonizome dataset RummaGEO Gene Perturbation Signatures
Description: du145 a6 clone empty vector control /variation vs du145 c12 clone tlr3 overexpression /variation (RummaGEO, )
Study: GSE185953
Link: https://rummageo.com/term-search?q=GSE185953
Set type: gene perturbation
Association: gene-gene perturbation associations by differential expression of genes across RNA-seq samples from NCBI GEO
Measurement: gene expression by RNA-seq

Increased expression (37):
- ACO1 (aconitase 1)
- AK3 (adenylate kinase 3)
- ALOX12B (arachidonate 12-lipoxygenase, 12R type)
- ANKRD13A (ankyrin repeat domain 13A)
- ATP10A (ATPase phospholipid transporting 10A (putative))
- BEST4 (bestrophin 4)
- CALD1 (caldesmon 1)
- CALHM5 (calcium homeostasis modulator family member 5)
- CAVIN2 (caveolae associated protein 2)
- CBL (Cbl proto-oncogene)
- CD24 (CD24 molecule)
- CFAP95 (cilia and flagella associated protein 95)
- CHMP6 (charged multivesicular body protein 6)
- DAW1 (dynein assembly factor with WD repeats 1)
- DHX58 (DExH-box helicase 58)
- EPB41 (erythrocyte membrane protein band 4.1)
- FHL2 (four and a half LIM domains 2)
- FSTL5 (follistatin like 5)
- GRAMD2B (GRAM domain containing 2B)
- GSTM3 (glutathione S-transferase mu 3)
- HBEGF (heparin binding EGF like growth factor)
- MATN2 (matrilin 2)
- MCAM (melanoma cell adhesion molecule)
- PAX6 (paired box 6)
- PCDH10 (protocadherin 10)
- PRDX2 (peroxiredoxin 2)
- PRXL2A (peroxiredoxin like 2A)
- PSMB8 (proteasome 20S subunit beta 8)
- RETREG1 (reticulophagy regulator 1)
- RGL4 (ral guanine nucleotide dissociation stimulator like 4)
- RNF17 (ring finger protein 17)
- RTN4R (reticulon 4 receptor)
- SLC5A1 (solute carrier family 5 member 1)
- SOX8 (SRY-box transcription factor 8)
- STK25 (serine/threonine kinase 25)
- TLR3 (toll like receptor 3)
- VAX2 (ventral anterior homeobox 2)

Decreased expression (27):
ABCB1, ATP13A2, BMP5, C22orf42, CDC50B, DNAJC15, ERG, FBXL6, FGFR1, FOXD4, GOLGA6L2, HOXA7, LAPTM4B, LGALS4, LPL, MAPK4, NAP1L2, SCAMP5, SERPINB3, TEX22, TMEM31, TRPV4, ULBP2, VNN2, ZBTB45,
ZNF106, ZNF81
